BRD-A19500257_geldanamycin_HEPG2_24_h_0.37_um
Homo sapiens, Harmonizome dataset LINCS L1000 CMAP Signatures of Differentially Expressed Genes for Small Molecules

Set type: small molecule perturbation
Association: gene-small molecule associations by differential expression of gene following small molecule perturbation
Measurement: gene expression by L1000 assay

Increased expression (46):
1060P11.3, ADI1, AIM2, ALCAM, ATP1B1, BAG3, BCL2A1, CCNG2, CD163, CD59, CDK19, CFH, CTSB, CYTIP, ELP1, GLUL, H2BC8, HBB, HECA, HOXB2, HSD17B6, HSPA1A, HSPB1, IL7R, KRT14,
LTF, MMP9, MTUS1, MYO10, MYO5A, NOTCH2NLA, OXTR, P4HA2, PCDH9, PRNP, RGCC, RGS2, RUNX3, S100A8, SDCBP, SGK1, SLC1A3, SLC39A8, SOD2, STAB1, TNFSF10

Decreased expression (44):
- ADIRF (adipogenesis regulatory factor)
- AKR7A2 (aldo-keto reductase family 7 member A2)
- ANKRD10 (ankyrin repeat domain 10)
- BEX1 (brain expressed X-linked 1)
- CCNA2 (cyclin A2)
- CD24 (CD24 molecule)
- CDC45 (cell division cycle 45)
- CEMIP (cell migration inducing hyaluronidase 1)
- CLGN (calmegin)
- COL1A2 (collagen type I alpha 2 chain)
- CXADR (CXADR cell adhesion molecule)
- CXCL12 (C-X-C motif chemokine ligand 12)
- DHRS2 (dehydrogenase/reductase 2)
- EDNRA (endothelin receptor type A)
- EMG1 (EMG1 N1-specific pseudouridine methyltransferase)
- GNAS (GNAS complex locus)
- GSTM3 (glutathione S-transferase mu 3)
- ID1 (inhibitor of DNA binding 1)
- IFI44L (interferon induced protein 44 like)
- JPT1 (Jupiter microtubule associated homolog 1)
- KRT19 (keratin 19)
- KRT8 (keratin 8)
- LAMB1 (laminin subunit beta 1)
- LGR5 (leucine rich repeat containing G protein-coupled receptor 5)
- MAB21L2 (mab-21 like 2)
- MDK (midkine)
- MRPS16 (mitochondrial ribosomal protein S16)
- MSLN (mesothelin)
- NREP (neuronal regeneration related protein)
- ODC1 (ornithine decarboxylase 1)
- PDE3B (phosphodiesterase 3B)
- PEG3 (paternally expressed 3)
- PLAT (plasminogen activator, tissue type)
- POLR2L (RNA polymerase II, I and III subunit L)
- PTGIS (prostaglandin I2 synthase)
- SERPINA1 (serpin family A member 1)
- SERPINE1 (serpin family E member 1)
- SET (SET nuclear proto-oncogene)
- SLC39A4 (solute carrier family 39 member 4)
- SPON1 (spondin 1)
- TM4SF1 (transmembrane 4 L six family member 1)
- TRMT5 (tRNA methyltransferase 5)
- TYMS (thymidylate synthetase)
- VCAN (versican)
